BRD-K19502817
Homo sapiens, Harmonizome dataset LINCS L1000 CMAP Chemical Perturbation Consensus Signatures

Set type: small molecule perturbation
Association: gene-small molecule associations by differential expression of gene following small molecule perturbation
Measurement: gene expression by L1000 assay

Increased expression (232):
BCS1L, NOP2, SNHG3, EPB41, FAM234B, TRPM3, RPS28, SNRPA, SCARF1, GAL, UGT2A3, MYOG, EIF2B3, UBE2L3, FLT3, H1-4, HNF4G, CHRNA1, CAPN6, AZGP1P1, SRPK3, TXLNG, EIF3K, LARP4, KBTBD11,
FTSJ3, GIPC2, TARDBP, ZNF335, CD74, CSTF2, H2BC14, TXN2, TRHDE, H2BC3, CCNK, LAS1L, SCO2, MCM10, KCNK12, RBM14, PLVAP, JAM3, IL1RAPL1, NPAP1, RGS19, PPP2R5E, AQR, SPEN, EMCN,
ACSS3, SLC5A6, PPM1F, RANBP10, SSUH2, OLFML2A, CDC27, CDKL1, PARM1, UBAC1, SLC17A1, H1-5, CCND2, STAB1, MS4A2, CCNT1, AJAP1, LCP2, POU4F2, MYRIP, JCHAIN, ISG15, ERCC6L, DNAJC11, REG1A,
OTUB1, FGL2, DNAJA1, PSMC5, ABCB1, CTNND1, TUBB4B, EFHD2, FAM117A, LCK, SEPTIN4, BLM, CNGA3, MLLT3, MDM4, BIN2, KIR3DL3, SLC22A11, FYB1, HARS1, CDK6, HSPB1, CORO1A, ALPK3, ROGDI,
IRAK3, CYSLTR2, COL4A1, SDAD1, SLC22A4, MGAT4C, CACTIN, SLC6A12, SLC15A3, TRAF3IP3, EPHA5, RIC8B, CCDC88C, TULP2, USPL1, ATP5F1B, PDK2, UPF2, H3C1, DPM2, BSG, LHPP, PIGR, SNU13, HMGXB3,
ACLY, LSM14A, GALR3, MYL4, ZNF385D, SAMHD1, AUNIP, RGS5, UNC93A, GPR50, FKBP11, ATP8B4, LGALS1, PTK2, LINC00474, GSK3A, ECHDC2, PYCARD, GDPD5, HLA-DQA1, FLAD1, GLA, CLEC1A, RCBTB2, TEX15,
MAP7D3, MYCT1, SHQ1, HMGN5, INTS11, CD33, MYL9, PCBP2, ST3GAL5, IFI6, SNRPF, RUNX2, IFIT1, EPS15L1, GGA1, TLN2, CCDC82, AGPAT1, TIMM44, B3GALT1, CHP2, PMFBP1, ARMCX1, NXPE4, AHCYL2,
MLF2, MYO1C, PRRC2B, DCAF16, IFFO1, MLEC, PDGFD, XAF1, CDADC1, RHOH, ADIPOR2, BRCA2, XPO4, GYPA, ITGA1, USP10, MYH8, TEK, VAMP1, CRHBP, URB2, TMEM51, IFIH1, ART4, THY1,
PRDX2, MBNL3, MZB1, KCNAB3, LASP1, SLC6A13, MARK4, BHMT, SLC47A1, NRSN2, DYSF, CELF2, TOP1, ATAD5, PIAS1, MICAL1, KPNA6, HIGD2A, KAT2A, DDX47, IFI44L, FOXN2, POLR3G, CISH, COL4A2,
MAPRE2, SHFL, SYN3, ITM2C, PCNT, OR2J3, KLRG1

Decreased expression (193):
ZNF768, TWF2, MMP14, SOX4, DLGAP1, ELF3, CMTM6, CCT6B, IER3, TJP3, ELOVL1, NIPSNAP2, RNF146, TBL2, ID4, KLHL27, LAMB3, PRSS21, TMEM127, CLUL1, GPSM2, TINF2, E2F3, RAB2A, SLC30A9,
FKBP10, S100A13, TSPAN14, PRKD1, BHLHE41, LRP4, CYTH3, ERO1A, SERPINB5, PSMC6, C14orf93, MEAF6, CLDN4, IL36A, PTPN2, VCPKMT, BAZ2B, ARF5, ACP2, KAT6A, PKLR, SNAPC1, NAB1, EMP1, EGR3,
TMEM106B, TMX1, PLXNB1, DLX5, ARL4A, MTCH2, DLL3, ARNT, ASCC1, IRS1, RAD23B, LIF, GNG10, DECR1, RHEBP1, LAMC2, YIPF2, BICD1, MMP19, DDB2, PSMG2, FBXL5, RNF170, ELF5, APH1B,
HS3ST1, PAQR4, EGR2, ACVR1, KATNBL1, MCL1, NAPG, CCDC85B, ALOX12, PRKAG1, SLC10A3, ANXA7, MRS2, CRYZ, SDHC, DYRK1B, HNF1B, MAGEA3, PDYN, DNALI1, ITGA2B, TRIB1, PLCB1, MASP1, CHMP1B,
SERPINB13, CFAP69, AMIGO2, ZPBP, ADCK2, ITGB8, DCUN1D1, HEY2, PSMA2, TMEM134, TWSG1, CCT6A, TNKS2, ZC2HC1A, RASSF9, BCL10, SOCS3, SPAG16, PSMG1, TMPRSS4, TSC22D1, FGB, NDUFV2, LAPTM4A, KIF5C,
ENC1, SLPI, GCNT3, NUCKS1, ADAMTSL4, SIAH1, GJB1, SCRG1, SERINC5, PARP3, GOLGA7, GTF2H4, ICA1, RNF141, CAPZA2, METTL9, FGL1, ZNF282, LUC7L2, WDR82, RPS27L, PDLIM5, CPNE3, C1QL1, ZNF443,
RANBP9, SMAD6, UFL1, AFG3L2, BLVRA, DSPP, ERH, ADSS2, ACRV1, DMAC2L, LRRC36, LGSN, PTGES, ZNF205, ZNF200, AKAP11, GPRC5B, HMGCL, KRCC1, HMGN4, RAB22A, SLC9A8, VAPA, VAPB, ITGBL1,
UPK1B, GMFB, ARHGAP5, STXBP3, DPT, SKI, TUT1, PLAGL1, SLC67A1, F11, ROPN1B, TMEM87A, ASCL1, GAS1, CTTN, TTC19, PTGIS, TSG101
